Organism: Homo sapiens
Source: Harmonizome dataset NIBR DRUG-seq U2OS MoA Box Gene Expression Profiles
Set type: drug perturbation
Association: gene-drug perturbation associations by differential expression of gene following drug perturbation
Measurement: gene expression by RNA-seq

Increased expression (16):
KRT81, LGALS3BP, THOC6, CMTM3, SIVA1, DNAJA1, PFN1, BATF, UBA1, RPL26, LGALS1, REXO5, RPS15A, PPP4C, RPS28, TM9SF2

Decreased expression (11):
DHRS2 NME1-NME2 DNAJC9 COQ8A APP RIPK2 MTFR2 PTAR1 NOP2 PROCR DNAJC5

Gene set: BD-94-KU93_0.1uM
Dose=0.1uM, Pulmonary surfactant;lysosomal exocytosis targeting GBA (Novartis)
